Gene list: MCF7 CYCLOCYTIDINE HCL 100NM 24H
Species: Homo sapiens
Database: Enrichr library Sciplex Drug Perturbation Signatures 2025
Set type: genes differentially expressed after treatment with a drug or compound
Resource: https://jaspar.elixir.no/

Up-regulated or higher (497):
CYBA, SCAF8, SMARCC2, RPL7L1, PTBP1, ATG12, TRPM7, ZNF280D, TCF12, EXOC1, GNB2, LNPEP, ATP5F1A, MSI2, EPB41L1, TIAM1, SASH1, HDGFL3, SCAI, RPL15, ABAT, AOPEP, PHF20L1, CST3, LSM14B,
ENO1, GOPC, RSL1D1, CAMK1D, IER5L, EFNA5, ANLN, TRIM33, ATP9A, KIDINS220, VPS72, SIPA1L1, CALU, PHIP, FRYL, MYL6, EXOSC10, SREK1, PTPN12, CLIP1, PFN1, PHF14, GREB1, URI1, TUBA1B,
DNAJB14, PSMB5, DDB1, CCNB1, BRI3BP, DGKH, POLK, UBTD2, TBL1X, UBE2R2, DTNB, BMPR2, SPIRE1, RERE, RPL35A, RALGAPB, PLIN3, REEP3, CHD3, NFE2L2, HSP90AA1, AP2A2, NEMF, LEO1, NRG3,
IQGAP1, PRKAR1A, HOOK2, VEZT, INVS, PDIA3, IFI6, CLASP2, GTF3C4, PSMA7, GINS2, UBE2G2, COX6B1, PLEKHA5, DNASE2, SKIL, PHF3, BCAS4, TAF7, MAPK14, SET, ALDH3A2, NIPSNAP1, NPNT, TMEM64,
PSMD4, ROCK1, FAF1, MLXIP, SLC35A4, PHACTR2, METAP2, NUDT3, EEFSEC, NPM1, ANKRD11, ANKIB1, RFX2, NUCKS1, DCP1A, TMOD3, IRS1, SKP1, LRPPRC, MAVS, PSMD14, L2HGDH, SCAF11, ATXN3, ACVR1B,
PRKCE, ZNF91, HNRNPA2B1, PPP1R13B, AARS1, EEIG1, HSPB1, SPSB1, CNOT9, RRP1B, TUBB, KPNA6, DIAPH2, CDT1, PIGU, JARID2, UBL3, RMND5A, SLC39A6, FTL, ZMYND11, CDV3, FTH1, NSMAF, EML4,
NOLC1, AREG, NEO1, EIF4E2, DNAH14, LY6E, N4BP3, POGZ, MBNL3, PHAX, BRD9, SLC7A1, UBL4A, HIPK2, MRPS34, TPD52L1, BRCA2, AUTS2, MAP7, IFI27, MYO5C, RTN3, HMCN1, RPS3, RUSC2,
ZFP36L2, SHROOM2, SEZ6L2, CCNI, CKAP5, YWHAB, KCTD20, COBLL1, PLEKHH2, USP34, TTF1, EHMT2, RSL24D1, TRERF1, RPL29, CDPF1, TFF3, CBX5, BBX, BRAF, DIP2C, TET3, EEA1, SGMS1, RPL10A,
ATG5, RABGAP1, MYO9A, DOCK1, NR3C1, CTCF, VHL, PSMD2, TRIO, LRCH1, KBTBD2, SF3A3, PKN2, R3HDM1, DNAJC5, SIK3, SCAPER, DEK, PA2G4, TNRC6A, TNFRSF12A, FBXW8, SUCO, HSPA5, MRTFA,
ZNF217, ATRX, PRR11, KDM2A, DCAF7, ATXN7, MKI67, OAZ1, BMP7, SETD3, SLF2, GAPVD1, BARD1, CAPRIN1, MAP4K3, KHSRP, SH3D19, NBPF15, GATAD2B, BAZ1B, GRINA, PRRC2C, NLN, RANBP10, SNRPB,
GATA3, SRSF4, STAU1, IARS1, NRIP1, LRRC58, PAN3, USP32, ZSWIM5, SPPL3, DAAM1, HACD2, CALM2, LGALS3BP, SECISBP2L, DCAF11, NUP214, CENPE, ZBTB38, TRIM28, PRDX1, SMAD3, DHDDS, NCOA1, CCDC186,
GNAS, CENPF, ADIPOR2, RNF24, EIF5B, ADAT1, TKT, MTSS1, DENND6A, PCSK6, EPHA4, HOMER1, TAOK1, PTMA, PABPC1, H2BC8, RNGTT, MACROD2, LARP4B, ZNF75D, EIF2AK2, MLPH, ANK3, ARRB1, THOC7,
DLGAP5, CALR, HECTD1, ZNF618, TBCE, KAT6B, POU2F1, RPS14, DNAJA1, DST, ATXN2, TNPO2, CYRIB, ASCC3, AKAP9, USP4, ICA1, ESR1, RSF1, HACD3, RPS15, MGA, SSH2, MEPCE, SH3GLB2,
COP1, SETD7, RPL11, TRPC4AP, EML3, TRIM56, HIP1, XKR6, WIPI2, ZNF367, LPP, PKIB, ECE1, SPPL2A, PAFAH1B2, PLEKHM2, RAB31, IRF2BPL, TBC1D5, EVL, CLCN3, ITGB5, KTN1, DYM, RPS3A,
NDC1, DNAJB12, NIPBL, ZFP36L1, HNRNPL, ZMYND8, EIF2AK1, CBX6, MAGI3, ZNF292, STAT1, APBB2, ARFGEF1, CXXC5, SAPCD2, MECOM, ERC2, UBE2D2, AURKA, TPX2, THOC2, ERLIN2, SACK1B, CTNND2, LRP1B,
ZXDC, ABI1, SCD, ABHD17B, CDR2, BRD2, ELP2, KIF21A, DZIP3, TOP2A, BOD1L1, ZNF512B, COL4A5, TTL, UFC1, AXIN1, CSDE1, MRPL57, JMJD1C, EIF4G3, VAV3, DNAJC8, AMFR, RDX, SLC7A2,
FUT8, SPG11, CHLSN, CEP128, IMMP2L, SMC3, WASF2, AKAP13, TANC2, ACTN1, KRT18, HNRNPU, SETD5, KDM5B, STIP1, ARPP19, PIAS1, NSD1, GAPDH, ADGRG6, CMBL, GIGYF2, PDS5A, NME7, BTBD9,
TJP1, ARHGDIA, CCDC142, GPHN, RPL12, SLC25A24, XIAP, PTPN1, ATL3, MUC16, MAPKAP1, PAXBP1, PANK3, ARHGAP11A, GNPNAT1, DDAH1, USP8, EIF5AL1, RPL8, NCOA4, POTEF, CBX3, HMGB1, EIF5, GOLM2,
PPP2R2D, MED13, RPSA, SYNE2, GFRA1, ARL6IP1, AMBRA1, WBP11, CHD4, LDLRAD4, FAM168B, ATOSA, ARPC2, XRCC5, PRKDC, PACS1, WDR20, WDR83OS, FBXL5, RAPGEF1, CDC27, MESD, PUM1, SIK2, NR2F2,
SMC5, HADHA, RPS8, NUP54, NCAPD2, USP14, PARD6B, KPNA2, EIF4G1, SELENOS, EPS15, H4C8, MAST4, PIK3C3, MIB1, MRRF, CCND1, NAA38, ILF3, SMIM7, PCM1, MED12

Down-regulated or lower (499):
ABCB9, ABHD12, ABHD18, ABI2, ACBD6, ACSL3, ACTN4, ADAMTS19, ADCY1, AGR2, AK7, AKAP8L, ALCAM, ANKFY1, ANKRD27, AP2A1, AP3B1, APEX1, APPBP2, ARB2A, ARHGAP35, ARID1B, ARID4B, ARID5B, ARL3,
ARSG, ASAP1, ASH1L, ATP1B1, ATP2A3, ATP2B1, ATP8B1, ATXN1, ATXN7L1, AVL9, B4GALT1, BAZ1A, BCAS3, BICDL1, BMPR1A, BRD10, BRF1, BRIP1, BSG, CAB39, CACNG4, CAMKMT, CAMSAP2, CAMTA1, CANX,
CAPN7, CAPZA1, CAPZA2, CAPZB, CCAR1, CCDC125, CCDC170, CCNY, CCSER1, CCT2, CD151, CD276, CD63, CD9, CDC42BPB, CDH18, CELF1, CELSR1, CELSR2, CHCHD3, CHD6, CHD7, CHFR, CLIC4, CLSTN2,
CLTC, CMTM6, COLGALT1, COPB1, COX6A1, COX8A, CPA6, CRTC1, CSE1L, CSNK1A1, CTNNB1, CTSA, CTSD, CTSH, CUEDC1, CUX1, CYB561, CYFIP1, CYP1B1, DAPK3, DCAF10, DCAKD, DCDC2, DCPH1, DCTN4,
DDB2, DDHD1, DEAF1, DENND4A, DHX9, DNAJC13, DNAJC7, DPM1, DRC8, DSPP, DTD1, E2F6, EEF2K, EFR3B, EIF3D, ELAPOR1, ELF2, ELOF1, EMCN, EML1, EMP2, EMSY, ENSA, EP400, EPPK1,
EPRS1, ERBB3, ERBB4, ESCO1, ETNK1, EXD3, EYA3, EZH2, EZR, FAM193B, FBXO34, FERMT2, FGD4, FHIP1A, FLNB, FNDC3B, FOXP1, FOXP4, FREM2, FXYD3, FZR1, GALNS, GALNT10, GANAB, GARNL3,
GARRE1, GIPC1, GNA14, GNAQ, GNB1, GOLGA3, GOLGA4, GON4L, GPATCH8, GPC6, GPR158, GREB1L, GSE1, GSK3B, GTF2I, GTF3C1, HEATR5B, HECW2, HERC4, HIBCH, HIF1A, HIVEP2, HIVEP3, HS3ST3A1, IDI1,
IGF1R, IGF2R, IGFBP4, IGFBP5, INF2, INO80, INTS8, IPO7, IST1, JUP, KANSL1L, KDELR2, KDM3B, KHDC4, KLHL22, KMT5B, KPNA1, KRT19, KRT8, KSR2, KYNU, LAMA5, LANCL2, LAPTM4A, LARGE1,
LCMT1, LCOR, LDLR, LDLRAD3, LGALS3, LIN9, LLGL2, LMNA, LRIG1, LRP10, LSM14A, LURAP1L, MACROD1, MALRD1, MAML3, MAN2C1, MAP3K1, MAP3K3, MAPKAPK2, MB21D2, MBD5, MBOAT1, MBOAT7, MBTD1, MBTPS1,
MCM3AP, MDM2, MDN1, MED13L, MED27, MFSD12, MIA2, MKLN1, MLLT10, MPP7, MPZL1, MRNIP, MROH1, MTHFD1L, MTRFR, MYH9, MYO1E, NAALADL2, NALF1, NBPF11, NCKAP5, NCOA2, NEBL, NELFCD, NFE2L1,
NLK, NMD3, NOL11, NOP53, NQO1, NR6A1, NRCAM, NRDC, NRP1, NT5DC3, NUMB, OCIAD1, OGA, OSBPL1A, OXSR1, P3H4, PACSIN2, PAK4, PALLD, PAPOLA, PARD3B, PAWR, PBX1, PCDH9, PCED1B,
PCNT, PDE4D, PDE7A, PDS5B, PDSS1, PDXK, PER2, PGK1, PHC3, PHGDH, PHLPP2, PI4KA, PIGL, PITPNC1, PLEC, PLK2, PLPP1, PLXNA3, PMEPA1, PNKD, POLDIP3, POLG2, POLR2L, PPFIBP1, PPIG,
PPM1B, PPM1D, PPP1R12B, PPP2R3C, PPP3CB, PPP4R3A, PRKAR1B, PRKCI, PRKD2, PRPF3, PRPF6, PSME4, PTEN, PTGES2, PTGES3, PTPN2, PTPRJ, PTPRK, PUM2, R3HDM2, RAB10, RAB1A, RAD21, RALGAPA2, RAP1B,
RARS1, RASA2, RBL2, RC3H2, REV3L, RFC3, RGS6, RHEB, RHPN2, RMDN1, RMND1, RNF216, RPL27A, RPL28, RPL30, RPL37, RPL37A, RPL39, RPL7, RPLP2, RPN2, RPRD2, RPS11, RPS18, RPS21,
RPS25, RPS27, RPS27A, RPS6, RPS6KB1, RRP12, RUNX1, RYK, SCUBE2, SDK1, SEC24D, SEC31A, SEL1L, SENP7, SERPINA2, SERPINA3, SETDB1, SGCG, SIPA1L3, SKIC3, SLC19A2, SLC24A3, SLC25A13, SLC25A29, SLC25A32,
SLC35B1, SLC35E3, SLC38A1, SLC38A10, SLC38A2, SLC52A2, SLC6A14, SMG1, SMG6, SMURF1, SMYD3, SNX8, SORT1, SPAG9, SPNS1, SPOP, SPTAN1, SPTSSB, SREBF2, SSNA1, SSR2, ST6GALNAC2, STAM2, STRBP, STT3B,
STX8, SULF2, SYCP2, SYT10, SYTL2, SYTL4, TACSTD2, TAF2, TAF3, TAOK3, TASP1, TBC1D9, TBCA, TBL1XR1, TCEAL4, TESK2, TET2, TFRC, THEM6, THSD4, TIAL1, TIAM2, TLK1, TLK2, TMBIM6,
TMCC1, TMED10, TMEM164, TMEM165, TMEM178B, TNK2, TNKS2, TNRC18, TNRC6B, TOGARAM1, TOR1A, TOR1AIP2, TPD52, TPM4, TRA2B, TRAM1, TRAPPC9, TRIP11, TRPS1, TSEN2, TSG101, TTC19, TTC6, TTC9C, TUBD1,
TUG1, TYW5, UBA2, UBC, UBE2M, UBE2O, UBE4A, UBTF, UNK, UQCRC2, USP3, USP53, VAC14, VMP1, VPS13B, VTI1A, WDFY3, WDPCP, WDR41, WDR70, WEE1, WFS1, WWOX, WWP2, XPO4,
YWHAZ, YY1AP1, ZBTB35, ZBTB4, ZBTB43, ZC3H14, ZC3HAV1, ZCCHC2, ZDHHC12, ZDHHC20, ZFP64, ZFYVE9, ZHX2, ZMYM2, ZNF148, ZNF277, ZNF33B, ZNF346, ZNF592, ZNF638, ZNF680, ZNF718, ZNRF1, ZSWIM6
